# Valproic Acid-850 mg/kg in Water-Rat-Liver-3d

Organism: Rattus norvegicus
Source: Enrichr library DrugMatrix
Set type: genes differentially expressed in rat or human cells and tissues after a compound
Resource: https://ntp.niehs.nih.gov/drugmatrix/

Up-regulated or higher (345):
Cyp7a1 Churc1 Timm17b Mcrip2 Tsku Mrps14 Cd74 Esd Sec11a Msmo1 Plac8 Cope Stap2 Sdhb Ankrd46 Tat Decr1 Smim26 Anapc11 Acadvl Clybl Gsr Plpbp Ehhadh Fth1
Trir Eef1b2 Tst Herpud1 Alas1 C1qc Cox7b Ran Ifrd1 Rnase4 S100a16 RT1-Da Pop5 Ethe1 Psmb9 Icam1 Prdx2 Mrps16 Nr0b2 Kcna2 Ibsp Hspa8 Tmt1a Psma6 Lamtor4
Bckdhb Ndufb7 Il33 Tyrobp Rpl10a Psmb2 Rpl32 Cdc42 Btf3 Arpc1a Usp2 Isoc2b Manf Glyatl2 C1qbp Pts Mrpl53 Ndufv2 LOC679725 Rps10 Fmc1 Suclg1 Serpina3m Srd5a1 Pdk1
Mat1a Ndufa10l1 Tmem126a Copz1 Pbld1 Ldhd Glod5 Acaa2 Farsb Mrpl30 Apoa1 Atp6v0b Tmem14c Ugp2 Fasn Adh1c Polr2i Usp18 Ca5a Rps17 Urah Rbp1 Higd1a Lyplal1 Cisd3
Slc25a25 Pdcd2 Adh4 Pabir1 Bri3 Cops9 Ebpl Cdo1 Timcc Acly Hprt1 Scn4a Gne Pdlim1 Kcnt1 Rpl35a Atp5mc1 Gsta3 Pold4 Cox5a Atp6v1h Rps5 Tmem256 Ugdh Commd5
Apoa5 Cct2 Sert1 S100a13 Mdh2 Mif Ctsh Ang Selenof Fah Selenoh Atp5mf Slc2a2 Uqcrh Gnpnat1 Slc38a3 Timm10 Ciao2a Shmt2 Gamt Pfdn5 Hspb8 Atp5f1a Selenbp1 Araf
Apoe Enpp2 Cfap20 Mtarc1 Sult2a1 Hpn Cstb Ddx27 Mfsd2a Cyp2c22 Gc Timm8a1 Retsat Grhpr Grpel1 Gtf2h5 Mrps7 Ndufb5 Pgcka1 Echs1 Ppif Rita1 Atp5f1c Acat1 Alb
Mrpl17 Dcxr Hacl1 Apoa2 RT1-DMb Dnpep LOC690768 Tmem205 Slc25a10 Yrdc Hoga1 Sephs2 Nme2 C1qa Ccl6 Hsd17b2 Psmb4 Higd2a Psma5 Msantd5 LOC100910973 Gadd45gip1 Chdh Uox Upb1
Rpl29 Nudt14 Gclm Cyb5a Serpind1 Tars1 Slc37a4 Hmgb1 Hspe1 Nit2 Clu Tceal8 Ndufs2 Rcl1 Eci3 Dnaja2 Hebp1 Perp Gls2 Slc2a5 Pc Ppp1ca Vps29 Rpsa Clta
Hsbp1 Psmb10 Washc3 Cbr4 Fh Smad5 Gnmt Phpt1 Ebp Uxt Cox14 Rps11 Erlin1 Mrps18b Cib1 Cldn3 Dhrs1 Ak3 Ccs Gys2 UGT1A6 Orm1 Ndufb8 Pnp Sqor
Vdac2 Comt Cyp17a1 Pebp1 Mrps28 Atp5po Agxt2 Ndufb11 Mrps5 Ptpn21 Fbp1 Idh3g Ndufs7 Aadat Atp5mc2 Ptgis Mrpl27 Mcee Dph3 Gsta2 Atp5f1d Psma2 Banf1 Abat Snrnp25
Vtn Bkgd Ndufs6 Lactb2 Prodh2 Mvd Acadl Pxmp2 Nlgn2 Acss2 Hadh Eif2s1 Npc2 Tbca Rpl10 Fkbp11 Acaa1b Arg1 RGD1561181 Plaat3 Atp5pb Akr1c14 Commd6 Mrpl14 Cisd1
Khk CES5 Pklr Otc Fmo5 Rab5if Trap1 Adtrp Hmgcr Rps3a Acyp1 Cpq C18h18orf32 Eif3g Atp6v1f Slc25a3 Sod1 Zfp354a Rpl39 Mrpl15 Id2 Iah1 Prdx1 Gchfr Gabarap
Idi1 Mrps35 Azgp1 Prodh1 Sds Mgst1 Sdhd Srm Mrpl41 RGD1565157 Cnn3 Hypk Gch1 Fads2 Slc38a4 Kmo Klf15 Pfkfb1 Rps6 RGD1564906

Down-regulated or lower (255):
Abcb11, Abcb6, Abcc6, Acad8, Acp2, Acsl1, Acsl4, Agpat2, Ahcy, Aif1, Akr1a1, Akr1d1, Akr7a3, Alcam, Aldh3a2, Aox1, Ap2m1, Apcs, Apoc1, Arap1, Arhgef19, Atp13a1, Atp6ap2, Avpr1a, Baat,
Bmal1, C13h1orf115, C3, C4bpa, Calm3, Canx, Carhsp1, Cavin3, Ccdc47, Cd14, Cd302, Cdc50a, Cdh1, Cfi, Cib2, Clpx, Cmbl, Cnppd1, Cp, Cpb2, Csad, Ctdsp1, Cth, Ctsc, Cxcl1,
Cxcl12, Cxxc5, Cycs, Cyp1a2, Cyp2a2, Cyp2c11, Cyp2f4, Cyp3a18, Cyp4f6, Dab2ip, Ddc, Depp1, Dgat2, Dhrs3, Diaph1, Dio1, Dlc1, Dpys, Dram2, Dus1l, Ece1, Eef2, Ei24, Eif5, Eif5b-ps1,
Ephx2, Etf1, F5, Fabp1, Fabp7, Fads1, Fbxo9, Fbxw5, Fcna, Fetub, Fgb, Fmo1, Ftcd, Furin, G0s2, Gars1, Gbe1, Gckr, Gdi2, Gjb1, Gk, Gnb1, Gstm1, H1f0, Hao2,
Hdac1, Hibadh, Hmga2, Hmgn1, Hnrnpm, Hp, Hrg, Hsd17b6, HSD3B, Hspa5, Insig2, Irak1, Isca2, Itih3, Itpa, Kank1, Kat2b, Kdelr2, Kynu, Lcat, Ldha, Ldhal1, LOC120101643, LOC302085, LOC685548,
Lrp1, Lyve1, Mal2, Map2k5, Marchf6, Mbl1, Mgat4b, Mpp1, Mrfap1, Msl2, Mtarc2, Myh9, Ndufa5, Nfib, Nipsnap3a, Notch2, Nptxr, Nr1h4, Nrbp2, Nrep, Nt5e, Nudt4, Nupr1, Osbpl9, Osgin1,
P4hb, Pacc1, Pah, Paxx, Pck1, Pdia3, Pdia4, Pecr, Pemt, Pgam1, Pgrmc1, Pgrmc2, Phlda3, Pitpnb, Pkdcc, Plau, Plbd2, Plekhf1, Plg, Pmvk, Pnrc1, Pon1, Pon2, Popdc2, Ppa1,
Ppp1r3c, Prkd3, Proc, Psmb3, Psmd4, Pttg1ip, Rarres2, Rbis, Rbm8a, Reln, Rida, Rnf10, Rnf128, Rnf8, Rpl18, Rpl23, Rpl6, Rps8, Sar1b, Scarb1, Scp2, Sdf2l1, Sdf4, Selenoi, Selenop,
Serbp1, Serpina3c, Serpina3n, Serping1, Sft2d2, Sigmar1, Slc10a1, Slc16a1, Slc19a2, Slc22a1, Slc22a18, Slc22a7, Slc39a4, Slc39a8, Slc6a13, Smpd1, Sparc, Spcs3, Sptbn1, Srsf5, St3gal6, Stac3, Stard10, Stt3b, Sult1a1,
SULT1C1, Sumo3, Tacr1, Tbce, Tcp1, Tgm2, Tgoln2, Tm9sf2, Tmed10, Tmed7, Tmed9, Tmem176a, Tmem254, Tollip, Tram1, Tsc22d1, Tubb4b, Ubqln1, Ugt2b15, Use1, Vegfa, Vmp1, Wbp1l, Wbp2, Xpo7,
Xylb, Ypel3, Zfand6, Zfp36l1, Znrf1
